Indomethacin-4.5 mg/kg in Water-Rat-Kidney-1d
Rattus norvegicus, Enrichr library DrugMatrix

Set type: genes differentially expressed in rat or human cells and tissues after a compound
Resource: https://ntp.niehs.nih.gov/drugmatrix/

Up-regulated or higher (327):
Hif1a, Manf, Aldh6a1, Glul, Pdcd6, Gpx3, Gucy1a1, Ndufs2, Gpc4, Nme2, Hdip1, Fahd2a, Atp6ap2, Atp5mc3, Akt2, Cipc, Rela, Nap1l1, Cdv3l1, Selenoh, Mxd4, Adra1b, Dhx38, Hspa2, Cfap20,
Atp5f1c, Uqcrh, Inmt, Calm3, Mast4, Kdelr2, Cldnd1, Tmem256, S100a4, Clta, Selenof, Ddx21, Rraga, Ephx1, Psma3l, Plpbp, Mgp, Aadat, Dnlz, Nrep, Pts, Rps3a, Afg3l2, Tceal9, Ikzf5,
Rbbp7, Sdcbp, Jade1, Ewsr1, Rpl10, Chchd3, Sfpq, Enpp3, Eif2s2, Zc3h15-ps3, Tsc22d3, Hspa8, Fkbp5, Ppp2cb, Qki, Lamtor2, H2az2, Lamp1, Bckdhb, Pxmp2, Glb1, Cct2, Pcbp1, Hmgb1, Tmem183a,
Mdh2, Cdc50b, Mtss1, Psenen, Sult1a1, Atp5f1a, Son, Ddx27, Gtf2h5, Ifrd1, Pik3c2g, Ugp2, Dcun1d5, Mrps35, Hibadh, Uba2, Trappc13, Selenop, Mtx2, Ppp2ca, Paics, Snrpb, Fam98c, Chdh, Pyroxd2,
Tm9sf1, Rps8, Umod, Atp6v0b, Rps10, Chpt1, Rpl35a, Dync1i2, Ncbp1, Col4a1, Luc7l2, Hdac6, Psmd2, Camk2n1, St3gal6, Auh, Pah, Timp2, Rnf130, Mrpl43, Furin, Eef1b2, Usf2, Itm2c, Pmpca,
Wdr1, Arf4, Cdc5l, Nptn, Fyttd1, Llph-ps1, Tgm2, Trpc4ap, Zfp36l2, Amfr, Stard7, Kmt2c, Atp2b1, Memo1, Aspg, Echdc2, Park7, Bag3, Snx2, Slc9a3, Txnip, Eloc, Tmed9, Cisd1, Cyp1a1,
Ryk, Tgoln2, Arid2, Fmnl2, Smpdl3a, Cd36, Slc7a7, B3GNT1, Gbe1, Btf3l4, Ppp1r1a, Spp1, Col4a5, Rps6, Ankrd13c, Ran, Nap1l4, Tmem252, Ptpn11, Vdac3, Psat1, Bud31, Rab5if, Mob4, Eif2ak1,
Slc30a9, Trip10, Etfb, LOC120102456, Dyrk2, Mrpl53, Vegfa, Rps11, Acat1, Pc, Bzw1, Ltap1, Ptcd3, Fuom, Rps5, Dab2ip, Lactb2, HIAT1, Pamr1, Mrps28, Tmx2, Slc25a25, As3mt, Aqp4, Hmbs,
Tceal8, Dennd4c, Rpl32, Spop, Nnt, Fam20c, Adhfe1, Nsmce2, Fh, Slc6a8, Ubl3, Hk1, Pfdn2, Smndc1, Bkgd, Pex13, Rps17, Ndufa3, Ndufb7, Smad5, Slc25a4, Spon1, Tmem208, Clec4f, Chordc1,
Rpl13a, Spns1, Smad4, Zfp638, Krcc1, Git1, Ubac2, Tm9sf2, Pon2, Lsm14a, Tmem11, Zfp36l1, Slc4a4, Defb1, Tsen34, Hnrnpk, Sypl1, Ciao2b, Acss2, Pccb, Mrps25, Rbp1, Phb2, Itgb1, Dus1l,
Atp6v0e2, Atp5mc1, Cdkn1c, Cdk11bl1, Nfe2l2, Rab11fip3, Psmb4, Ndufs6, Slc15a1, Smtnl2, Rps7-ps20, Brk1, Stmn1, Smagp, Mmp11, Etv5, Cdc50a, Sdhd, Syvn1, Hspa5, Snn, Calml4, Bag1, Mfn2, Churc1,
Ranbp9, Cltc, Timm8a1, Cdk9, Etnk1, Rida, Napa, Hnrnpm, C1h9orf85, Ppp1r36, Stt3b, Tram1, Nudt4, Mrps30, Rilpl2, Cdh1, Fam120a, Minpp1, Tprkb, Txn1, Kmo, Washc3, Ndfip1, Gng13, Kctd9,
Ldaf1, Nat8f3, Tmem150a, Cic, Oplah, Fxyd2, Ywhae, Rfk, Aqp7, Atp5mf, Tomm20, Cela1, LOC690109, Nt5e, Ppcs, Cox7b, Rbm3, Lrp3, Nop10, Nob1, Cstb, Fbxo9, Wbp1l, Cnn3, Nit2,
Glrx3, Id3

Down-regulated or lower (273):
Fbp1, Atp5mc2, Plac8, Asxl1, Tmem14c, Tspan3, Cmbl, Idh3g, Oxa1l, Cltrn, Proc, Adi1, Isca1, Exosc4, Iah1, Slc22a12, Banf1, Dnpep, Ephx2, Aifm1, Hpn, Arf5, Gdi2, Ubl4a, Pgrmc1,
Tagln, Bsg, Cox7a2l, Ces1c, Psmc2, Scrn2, Hexa, Adora3, Khk, Ccdc47, Rps15, Nptxr, Dao, Tff3, Trappc1, Anp32a, Naxe, Mgat1, Cxxc5, Hrg, Npc2, Ucp1, Stmp1, Mmp9, Hnmt,
Acadl, Cavin1, Rps20, Uso1, Ddc, Dmgdh, Acadvl, Gstt3, Cndp1, Sptbn1, Hao2, Serf2, Ctsd, Gatm, Vps25, Aif1, Wbp2, Atp5f1d, Prelid1, Scoc, Ndrg1, Slc7a12, Ggh, Scn4a, LOC302085,
Rai14, Ldha, Faap24, Rab11b, Thnsl2, Taldo1, Rrp7a, Snx3, Cox19, Pck1, Sparc, Sdhb, Galnt11, Agxt2, Chst10, Rheb, Dusp7, Fbxo22, Tcp1, Urod, Cyp2e1, Hoga1, Cavin3, Tmed2, Rnf5,
Pfdn5, Maf1, Capg, Tst, Med25, Nlrp6, Rab11a, Pbld1, Fbxl5, Ctsh, C5h1orf210, Calb1, Man2c1, Abhd14b, RGD1564906, Sf3b2, Lzts2, Mmp2, Bri3, Perp, Eps8l2, Sccpdh, RT1-Da, Akr7a3, Tyrobp,
Zfand6, Tmlhe, Srsf5, Cryz, Uap1l1, LOC103690178, Glod5, Dpp4, Sars1, Cycs, Baat, Lage3, Hadh, Tuba1b, Slc25a10, Acsl3, Prdx1, Uqcrc2, Shmt2, Ndufs7, Cops4, Prph, Ndufb10, Fth1, Rpl39,
Pttg1ip, Acaa2, Nipsnap1, Ethe1, C19h19orf53, Nlgn2, Mbd3, Tpm4, Gstp1, Dio1, Nedd4, Dstn, Srp72, Ahcy, Slc27a2, Slc3a1, Rpl12, Haao, Pfdn1, Sod1, Pdzk1ip1, Cisd3, Ppp2r1b, Canx, Dapk1,
Retsat, Tubb4b, Oser1, Rab4a, Nr3c1, Cd63, Echs1, Kmt5a, Upb1, Papss1, Acy1, Ghdc, Ppp1cc, Rnf10, Pabir1, Vps51, RGD1561181, Dcxr, C18h18orf32, Popdc2, Ppp4r3a, Tln1, Alas2, HIST1H4B, Hmga2,
Ednrb, Atp1b1, Med1, Cdk19, Folr1, Pklr, Rab3ip, Mag, Lrpap1, Coa5, Tmbim6, Copb2, Timcc, Ndufa5, Ezr, Capn15, Hand1, Rnasek, Rab29, Csrp1, Ndufb8, Cyb5a, Dusp2, Pllp, Atp5po,
Psma1, Mpc1, P4hb, Grhpr, Atp6v1f, Akr1a1, Ccdc12, Rpl10a, Rnf181, Prodh2, Lamtor1, Tacr1, Mrps24, Inhbe, Vps29, Rab5a, Plekhb2, Trappc6a, Pgam1, Nherf1, Fgf9, Pdk2, Pecr, Msrb1, Slc22a2,
Kcna2, Gsta2, Srsf11, Gnb1, Eif4g2, Acsl4, Sert1, Anpep, Gadd45a, Mrps5, Kifc1, Prpsap2, Micos10, Flna, Atp5pb, Decr1, Suclg1, Ap2m1, Gc, Ibsp, Slc37a4, Igfbp5, Rpl23
